Organism: Homo sapiens
Source: Enrichr library LINCS L1000 Chem Pert
Set type: genes differentially expressed after treatment with a drug or compound
Resource: https://clue.io/

Up-regulated or higher (93):
PCDH1, GNAI3, ANAPC5, FADS3, PLEKHH3, DDX52, DPYSL4, NRSN2, DHRS12, BEX4, C1QB, PIGB, GPER1, ARID1A, AGRN, CHRNA4, DACT1, JAG1, CEP97, DHX38, EIF3A, ZNF862, AOAH, PLS1, CELSR3,
ASAP2, IL27RA, PTPRF, CCDC144A, CD4, ARPP19, TMCO1, F7, ADAMTS7, CETN1, ALDH6A1, FBXL6, KCNK1, NALF2, PKP3, CDKN2D, DYNC1LI2, CASP10, CCNA2, AKT1, MFNG, GGCX, TP53, MLLT11, AMPD1,
EDEM3, CALU, HIC2, JPT2, ADAMTS8, ADCK2, CACNB2, EBP, NRF1, COIL, AKIRIN2-AS1, CENPS, FAM53C, HTR3A, CAPRIN1, MAPKAPK5, CPNE6, NRTN, CA5BP1, POLG2, MALT1, MRPS16, ARMC9, ZNF821, BMP3,
RPAP1, ACTB, AICDA, CDKN2A, COX7A2, OXA1L, ZNF83, AASS, LPCAT4, DUSP22, TAF7L, AKR1A1, NUDCD3, ADA, NEU2, DNASE1L3, CDC45, APOE

Down-regulated or lower (57):
- SLC19A3 (solute carrier family 19 member 3)
- DCAF6 (DDB1 and CUL4 associated factor 6)
- DLGAP1 (DLG associated protein 1)
- MBNL1 (muscleblind like splicing regulator 1)
- DTX3 (deltex E3 ubiquitin ligase 3)
- BBS4 (Bardet-Biedl syndrome 4)
- DOCK6 (dedicator of cytokinesis 6)
- PSMG1 (proteasome assembly chaperone 1)
- IFFO1 (intermediate filament family orphan 1)
- DSG2 (desmoglein 2)
- CAPZA2 (capping actin protein of muscle Z-line subunit alpha 2)
- RAB3A (RAB3A, member RAS oncogene family)
- NOP14-AS1 (NOP14 antisense RNA 1)
- C19orf53 (chromosome 19 open reading frame 53)
- ARFIP1 (ARF interacting protein 1)
- BATF (basic leucine zipper ATF-like transcription factor)
- MAOB (monoamine oxidase B)
- DNAJC9 (DnaJ heat shock protein family (Hsp40) member C9)
- UBE3C (ubiquitin protein ligase E3C)
- UBE3B (ubiquitin protein ligase E3B)
- CALR (calreticulin)
- FCAR (Fc alpha receptor)
- PTMA (prothymosin alpha)
- CLK4 (CDC like kinase 4)
- OLFML2B (olfactomedin like 2B)
- IPO9 (importin 9)
- ME2 (malic enzyme 2)
- PPP1R7 (protein phosphatase 1 regulatory subunit 7)
- ITFG1 (integrin alpha FG-GAP repeat containing 1)
- ADRB2 (adrenoceptor beta 2)
- ARL1 (ARF like GTPase 1)
- CYP1A1 (cytochrome P450 family 1 subfamily A member 1)
- ARID5A (AT-rich interaction domain 5A)
- CRYBB1 (crystallin beta B1)
- ADGRE3 (adhesion G protein-coupled receptor E3)
- CD86 (CD86 molecule)
- ATP5PO (ATP synthase peripheral stalk subunit OSCP)
- SMNDC1 (survival motor neuron domain containing 1)
- LOX (lysyl oxidase)
- EFCAB14 (EF-hand calcium binding domain 14)
- TENT4A (terminal nucleotidyltransferase 4A)
- STXBP2 (syntaxin binding protein 2)
- CNTN2 (contactin 2)
- DNAH17 (dynein axonemal heavy chain 17)
- ZMYM2 (zinc finger MYM-type containing 2)
- LRP10 (LDL receptor related protein 10)
- CENPC (centromere protein C)
- CBFA2T2 (CBFA2/RUNX1 partner transcriptional co-repressor 2)
- IMPG1 (interphotoreceptor matrix proteoglycan 1)
- HLA-DRA (major histocompatibility complex, class II, DR alpha)
- ARF1 (ARF GTPase 1)
- CLTCL1 (clathrin heavy chain like 1)
- TGFBR2 (transforming growth factor beta receptor 2)
- HGF (hepatocyte growth factor)
- APOL5 (apolipoprotein L5)
- PAFAH1B3 (platelet activating factor acetylhydrolase 1b catalytic subunit 3)
- OXCT1 (3-oxoacid CoA-transferase 1)

Gene list: CPC009 VCAP 24H-BRD-K38625260-10.0
